Organism: Homo sapiens
Source: Enrichr library LINCS L1000 Chem Pert Consensus Sigs
Set type: genes differentially expressed after treatment with a drug or compound
Resource: https://maayanlab.cloud/sigcom-lincs/#/Download

Up-regulated or higher (247):
ACADVL, ACTC1, ADA, ADAMTS5, ADCY7, AGPAT2, AGT, AHCYL2, AK1, AKR1B10, AKR1C2, AKR1C3, AKR7A2, AKT1, ALDH1A1, ALDH3A2, AMDHD2, ANAPC2, ANGPT1, ANKRD10, ARF5, ASNS, ASS1, ATP5MF, ATP6V0E2,
BAG2, BHMT2, BPGM, BRIX1, BSG, BTBD3, C1QA, C1QB, C1S, CA12, CALHM2, CAMK1, CAPNS1, CCDC86, CD14, CD2, CD84, CDK2AP1, CDKN2A, CERS4, CHERP, CHI3L1, CHI3L2, CHPF2, CHST2,
CKB, CNPPD1, CNPY3, COL3A1, COL4A1, COL4A2, COL5A1, COL5A2, CP, CPSF4, CRLF1, CUX1, CXCL13, DDX39A, DGCR2, DMPK, DPP4, DUSP14, ELP1, ELP5, EML3, EMP3, ENPP2, EZH2, FAM193B,
FAM3C, FBLN1, FBN2, FIS1, FZD2, G6PD, GADD45G, GCLC, GCLM, GNAI1, GOLM1, GOLPH3, GPER1, GRAMD4, GRIA2, GSAP, GSTA4, GZMA, HNMT, HOXA11, HOXB2, HPGD, HPGDS, HSPB8, IDH3A,
IFITM2, IFITM3, IGHMBP2, IKBKE, IL2RB, IL32, IMPA2, INPPL1, IRF8, ITGB2, KANK2, KLHDC10, KRT16, KRT17, KRT6A, LAMA4, LGALS8, LIMA1, LMO4, LPCAT1, LRBA, LRIG1, LTF, MAGED1, MCM5,
MCOLN1, MED24, MET, MICU2, MKNK1, MMP14, MMP2, MRPS2, MTCL1, MUC5B, NAPA, NCOR2, NFATC3, NNMT, NNT, NOTCH1, NPR3, NT5DC2, NUCB1, NUPR1, NUSAP1, OGDH, OLFML2A, P3H2, P4HTM,
PACSIN2, PAGE4, PAXIP1, PBXIP1, PCLAF, PDAP1, PDCD6, PGGHG, PHACTR2, PIN1, PLA2G2A, PLCB3, PLXDC1, PLXND1, PMF1, PMP22, POLR2J, POSTN, PPP4R3A, PRC1, PRDX2, PRF1, PRMT1, PRPF19, PRPF31,
PRR5, PSMD3, PTGES2, PTN, PTP4A3, PYROXD1, RAMP1, RBM48, REXO2, RHOA, RNASE1, RPRD2, RTN2, RXRA, S100A2, SCARB1, SCRG1, SELENOP, SERPINB3, SERPINF1, SERPING1, SFN, SFTPB, SIDT2, SIGLEC1,
SKP2, SLC12A7, SLC1A3, SLC25A11, SLC26A2, SLC4A2, SLC4A4, SLIT2, SMAD7, SMPDL3A, SMURF1, SNCAIP, SNED1, SNRNP70, SPON1, SPON2, SPP1, SSX1, STAB1, STAP1, SUB1, SUGP2, TAX1BP3, TCF4, TCTA,
TENT4A, TGFBI, TGM2, TMEM100, TMEM14A, TMEM158, TMEM176B, TMEM259, TMEM267, TMSB15A, TNC, TNFSF10, TPSAB1, TPSB2, TRAPPC3, TRRAP, TYMS, UBE2S, UBL3, WASL, YBX3, ZWINT

Down-regulated or lower (245):
BBX, SH3BP5, CAMP, LEFTY1, ATP8B1, SLCO3A1, CRELD2, CSTA, PEG3, LAMP5, PHLDA1, DHCR24, EPCAM, NTRK2, ZNF721, PABPC3, NUP93, KDM3A, MS4A3, TACSTD2, CLEC11A, SCG5, BCL2A1, MT1G, ZBTB16,
ALCAM, BPI, BID, EIF5, ATF3, CAMTA1, FZD6, F2RL1, HTRA1, MAP1LC3B, SPARC, CLC, HBB, YWHAZ, TOMM34, NET1, OLFM4, ADD3, CEACAM8, SELE, CFD, TGFA, RPS6KA2, PDCD4, XRCC5,
ABHD5, SHOC2, PRKAR2B, ADAT1, BEX4, PBX1, RASSF2, CX3CL1, GPRC5B, NGRN, CAST, CD200, RNF128, ZFPM2, TSPYL5, PLLP, LXN, PADI2, ACKR3, CYP4B1, PPP1R16B, ELANE, TF, LY75, HOMER1,
RPS26, PJA2, UGT2B28, FGF13, DPYSL3, PPP1R13B, GCA, IFIT1, FABP1, DKK3, CRISP3, MRPL33, BMX, DEFA4, GPM6B, PRG2, CEACAM6, CSGALNACT1, ESRP1, SELL, C7, SARAF, PLPBP, EPX, NFIB,
TMT1A, SLC12A2, ERP44, ATRAID, PAN2, PF4, SCUBE2, PDE4B, DLK1, BHLHE41, RIPK2, DACH1, CLIC5, TSPAN8, FGFR4, DDIT4, RPS27L, FOLR1, THBS1, CPE, FUBP1, THBS2, CXADR, MRPL18, AZIN1,
RAB21, ALDH5A1, NDN, IL6ST, MAL, MT1HL1, DPEP1, WWC1, STAR, NT5E, GRAMD1C, PLN, PPP3CA, PCSK1N, PIP, ATP6V1H, ID1, RETN, IFRD2, RBP1, DUSP3, ARHGAP29, CDH1, SIRT5, FABP4,
G0S2, LYZ, GSTM3, MSMO1, STXBP2, SIRPA, CRISPLD2, S100P, IPO13, RCN1, MT1F, RIPK4, TPBG, CDKN1A, IARS2, MPO, ABLIM1, CTSS, KYNU, MARCKS, ELF1, CXCL12, BST1, LAMC2, RNASE3,
LSM5, SLC35E3, ICAM2, MKNK2, TM4SF1, IFI6, BAMBI, ANXA3, ATP10B, ADIRF, RAP1GAP2, THBD, ACAT2, SORL1, KCNJ16, GNG5, ANXA1, VPS35, BMP6, POLR2K, MMD, TOB1, LMO2, SLC39A8, NRN1,
HSPD1, UBQLN2, COLEC11, XPNPEP1, NPTX1, CAB39, DHRS2, CRYBG1, ROBO1, AK4, MT1H, GREM1, FBP1, TFPI2, BEX1, DNAJB4, PROM1, RNASE2, MGAM, KCNJ15, MT1X, FAIM, GLDC, AHCY, AREG,
NEBL, NSG1, ZNF165, EIF5A, SPINT2, IDI1, TCEAL2, CNIH4, HMGA1, MBNL1, MMP8, CMPK1, VAT1, CDV3, CDKN1B, ATIC, ERAP2, HSPH1, S100A12, ADGRG6

Gene list: Inositol
